Organism: Homo sapiens
Source: Harmonizome dataset LINCS L1000 CMAP Signatures of Differentially Expressed Genes for Small Molecules
Set type: small molecule perturbation
Association: gene-small molecule associations by differential expression of gene following small molecule perturbation
Measurement: gene expression by L1000 assay

Increased expression (74):
- TFF3 (trefoil factor 3)
- SNCA (synuclein alpha)
- ENPP1 (ectonucleotide pyrophosphatase/phosphodiesterase 1)
- DUSP1 (dual specificity phosphatase 1)
- EFNA1 (ephrin A1)
- SLC35E2B (solute carrier family 35 member E2B)
- TXNIP (thioredoxin interacting protein)
- ANKRD36B (ankyrin repeat domain 36B)
- PIK3IP1 (phosphoinositide-3-kinase interacting protein 1)
- ST6GALNAC2 (ST6 N-acetylgalactosaminide alpha-2,6-sialyltransferase 2)
- NOP53 (NOP53 ribosome biogenesis factor)
- SAT1 (spermidine/spermine N1-acetyltransferase 1)
- EIF4B (eukaryotic translation initiation factor 4B)
- MVP (major vault protein)
- ERBB4 (erb-b2 receptor tyrosine kinase 4)
- LETMD1 (LETM1 domain containing 1)
- MAST4 (microtubule associated serine/threonine kinase family member 4)
- NBR1 (NBR1 autophagy cargo receptor)
- TNIP1 (TNFAIP3 interacting protein 1)
- HMOX1 (heme oxygenase 1)
- CREBL2 (cAMP responsive element binding protein like 2)
- BEX1 (brain expressed X-linked 1)
- SMAD3 (SMAD family member 3)
- ERBB3 (erb-b2 receptor tyrosine kinase 3)
- RPL15 (ribosomal protein L15)
- EIF3F (eukaryotic translation initiation factor 3 subunit F)
- PCP4 (Purkinje cell protein 4)
- IGBP1 (immunoglobulin binding protein 1)
- SOCS2 (suppressor of cytokine signaling 2)
- CALCOCO1 (calcium binding and coiled-coil domain 1)
- TM4SF1 (transmembrane 4 L six family member 1)
- AMIGO2 (adhesion molecule with Ig like domain 2)
- H2AC6 (H2A clustered histone 6)
- ZBTB38 (zinc finger and BTB domain containing 38)
- 1060P11.3
- POLR1D (RNA polymerase I and III subunit D)
- HLA-C (major histocompatibility complex, class I, C)
- RPL31 (ribosomal protein L31)
- TFPI2 (tissue factor pathway inhibitor 2)
- PTGS2 (prostaglandin-endoperoxide synthase 2)
- CCNG1 (cyclin G1)
- NDRG1 (N-myc downstream regulated 1)
- YPEL5 (yippee like 5)
- KLHL24 (kelch like family member 24)
- NEFL (neurofilament light chain)
- TPP1 (tripeptidyl peptidase 1)
- MINDY1 (MINDY lysine 48 deubiquitinase 1)
- ZNF91 (zinc finger protein 91)
- LGALS8 (galectin 8)
- CCNG2 (cyclin G2)
- FOXN3 (forkhead box N3)
- STC1 (stanniocalcin 1)
- FXR1 (FMR1 autosomal homolog 1)
- TNS3 (tensin 3)
- SNHG32 (small nucleolar RNA host gene 32)
- TNFSF10 (TNF superfamily member 10)
- MYLIP (myosin regulatory light chain interacting protein)
- CAMK2N1 (calcium/calmodulin dependent protein kinase II inhibitor 1)
- PNRC1 (proline rich nuclear receptor coactivator 1)
- ZNF277 (zinc finger protein 277)
- FOXO4 (forkhead box O4)
- BTG1 (BTG anti-proliferation factor 1)
- WDR45 (WD repeat domain 45)
- IFITM1 (interferon induced transmembrane protein 1)
- KIZ (kizuna centrosomal protein)
- HLA-E (major histocompatibility complex, class I, E)
- FAXDC2 (fatty acid hydroxylase domain containing 2)
- MXI1 (MAX interactor 1, dimerization protein)
- MBTPS1 (membrane bound transcription factor peptidase, site 1)
- CDKN1B (cyclin dependent kinase inhibitor 1B)
- HSD17B11 (hydroxysteroid 17-beta dehydrogenase 11)
- SELENOP (selenoprotein P)
- CEP68 (centrosomal protein 68)
- ANXA4 (annexin A4)

Decreased expression (69):
ACSL1, AGT, ATAD2, BTG3, CCNA2, CCNE2, CD320, CD58, CDC25A, CDC6, CDK1, CFH, CHORDC1, CKS1B, CSTA, DCXR, DHCR7, EBP, ERGIC2, FABP5, FAS, FASN, FEN1, GINS1, GLIPR1,
GOLT1B, HMGCS1, HOPX, HSP90AA1, HSPA8, HSPB8, JPT1, LRRC59, MAK16, MALL, MCM10, MCM4, MCM5, MCM6, MRPL12, MYBL2, NAT1, NME1, NPR3, PAICS, PDSS1, PEA15, PNP, PPP2R1B, PYCR1,
RANBP1, RCAN2, RRM2, SFN, SLC7A5, SLPI, SRM, STRA13, SYNCRIP, TDO2, TFRC, TLR4, TMPO, TRIP13, TUBB2A, TUBB6, TUBG1, UBE2S, UPP1

Gene list: BRD-A18328003_GDC-0980_MCF7_24_h_0.37_um
